ITPR2 knockdown 96h MCF7
Homo sapiens, Enrichr library L1000 Kinase and GPCR Perturbations

Set type: genes differentially expressed after knockdown, knockout, mutation or overexpression of the named gene
Resource: https://clue.io/

Up-regulated or higher (300):
APOBR, ASCL3, SPAM1, HERC6, CREM, RNASEH2B, TESK2, DESI1, MRPS22, GGA3, CARD8, RNASEL, TNNT2, HYMAI, FAM50B, ADCYAP1R1, FAM114A2, GOLGA6A, RELA, UROD, PDHX, ZNF10, FOXN2, CNTLN, DNAL4,
MUC6, SREBF2, FOLR3, SCUBE3, RANBP10, PPCDC, TIPARP, BAALC, SERPINB13, PLEKHG3, SSX3, NEU3, GRIK5, PCDHA9, TBC1D2B, CFLAR, DACH1, CLUL1, PTPRT, RALYL, FLCN, TEP1, PCSK1, PBXIP1, NPY2R,
CDIP1, PAK1, CORO7, MAPK1IP1L, AGRP, CASP3, ZNF764, FAM106A, CRHR2, ANGEL1, MICALL1, TNFAIP6, TNR, SMPD2, HSPA5, NCF4, FASN, SCAND2P, SACK1E, ARPC5, SAYSD1, NOSIP, ZNF280D, ATXN3, TEFM,
YIPF1, COPE, ELP6, IL18RAP, HSP90B1, OGA, STRA6, GRAMD1C, SNRK, DYNLT3, HYDIN, ZMAT5, GRP, ILF3, TLR3, VPS50, CNN1, MLN, NR6A1, BTBD7, PRPH2, TMEM161A, PRMT5, MCOLN1, FCAR,
PLCB2, NECAP1, RIN3, GRIA3, RAPGEFL1, LSAMP, NLRP1, FERRY3, MMP8, FAM193A, SCAPER, TRMT2B, PSME3IP1, GPATCH3, PIK3R5, SOX2, XCR1, NBN, CC2D1A, CCR3, TSGA10, SYT12, NME8, PGAP1, FAM204A,
KCNJ4, PDCD6, TRAV8-3, ENPP4, PAX1, ZNF440, PRPF31, LHX3, SLIT3, GAK, XPC, ADRB3, DCTN6, RPL17, NSUN5P1, EIF2AK2, TAS2R3, DRD2, APAF1, NDUFA5, PRR14L, SLC25A11, CYRIB, PTPN22, SKI,
LSP1, PI4KA, KPTN, SPP1, CHERP, MYO7A, LIME1, RIMS2, PLAGL1, DKFZP434C153, NRXN3, PRKCQ, OR1E1, GPR22, BEST1, CETN3, CD300A, TAS2R14, OAS3, SKAP2, ALK, YJU2B, RNF44, PIK3R4, VAPB,
CLCN7, KLHL35, CAPN9, PPWD1, TACR3, FAS, KCNA1, STOML1, IGKV1D-8, PPAN, ALS2CL, PDAP1, NIPBL, SUMO3, CRHR1, RING1, TOMM22, TRMT9B, SMO, KATNB1, LAPTM4A, MRPL35, SPATA6L, LCT, WIZ,
CCDC51, MTRF1L, ADGRG3, FIS1, FLJ11292, WRNIP1, MSC, PMFBP1, IRS4, ZNF337, LOC100505870, CMTR1, UTP3, RRBP1, ZFP36, MYL12A, RLBP1, ALG5, KRTAP2-4, EZR, CYSLTR1, TRIP11, HAX1, FGF21, PARP3,
BHLHE41, ADAMTS9, RGSL1, KRT4, NOP56, MYO1F, COL19A1, RPL29, MAN2C1, GALNS, SCGN, PSG2, PPRC1, CDC14A, PHC3, ZMYM5, MPPED1, AAK1, NOP14, AXIN1, EIF3M, DNAAF1, STAMBPL1, IGF1R, LMOD1,
MAMLD1, PTENP1, HR44, TTC22, CYTH2, KIF13A, MAU2, SRRD, GPR171, MRPS16, FSHB, LOC100272228, HS6ST1, NLE1, OR2C1, TRIM52, FAM120C, CEP41, GH2, TCF12, TLR8, ATXN8OS, DPEP2, ATF7IP, FSCN3,
TUBGCP4, PUS7, PDCL, GLI3, PDCD11, SOCS7, HEPH, SLC24A2, CYP11A1, CYSLTR2, TBX19, RPGR, MFNG, CST8, LOC100288594, SKIC8, IFT27, EXTL3, RPL35, C5AR2, GUCY1A2, GPC4, TCTN1, IFNA6, NSD3

Down-regulated or lower (300):
SPATA31C2, SCPEP1, ABCC1, ZP2, CEP104, SSR1, ITM2C, MCM4, CRYGC, KCNJ14, SPEF1, SORBS3, SNX6, EIF4E, MPHOSPH9, GIPR, PARD6A, TACR2, BIRC2, MAGEB4, ELK3, RPS4X, RLF, RABEP2, PHLDB1,
GTSE1, MPP1, ICAM1, PTPN3, EFCC1, ZMYM4, PPM1F, NSG1, CYP2A13, PKN2, CDY1, SHBG, GNPAT, PKD2L1, DHX38, RDH8, SBSPON, FCGR1A, LUZP1, VHL, IQGAP2, C11orf68, LEMD3, GLMN, RNF121,
ZNF132, ESD, CTRB2, TLX2, CA5A, ARAP3, GATA2, ADAM20, RECQL4, DCAF7, SUMO4, YTHDF1, SH3GL2, NDRG2, ADAMTS7, RPLP0, PPIH, H2BC11, TMPO, N4BP2L1, TAT, RAD51D, RWDD3, PDE6C, RPL11,
BSCL2, CCT8, TMX4, GNE, NPEPPS, CNKSR1, COMMD9, GAPVD1, NIPA2, PTPRJ, FH, ABI2, H2BC13, ZNF408, LARP4, DOCK10, ICMT, RAD54L, EIF4G2, PSPN, SUMO1, TEDC2, HMCES, DBF4, GP6,
RWDD2B, CCR6, MRC2, PRM1, IFNA8, EDEM3, FEV, LRRC75B, MSH6, PCDHA2, SLC1A6, GCHFR, UNC93A, DMD, SSX5, TIMM13, GPR45, INSRR, LOC100129250, PLK1, UNC13B, ATMIN, CAPN7, EI24, BEGAIN,
BACE1, IGLV3-19, ADAM7, GTF2E1, DR1, H4C5, KIF5C, ZNF234, ATG2B, KRT8P12, APC, DNM1, SPOP, MAGI1, CLCN1, ARL3, TADA2A, NOS3, CLN5, KIAA0586, ZNF444, ABCG5, PCYT1B, TMEM38B, CDKL5,
PLK3, SPACA9, FBXW2, CTNNAL1, KLHL21, TDG, PIGV, RALB, CDCA8, KDELR3, ADAM3A, CHRNB4, SLC45A2, KCTD9, RPS3, PROP1, LOC100499177, INPP5B, CKAP5, LSM14A, FYN, AAMP, PIN1P1, GCA, ERCC6L,
WSCD2, CADM4, TIMELESS, RER1, MBL2, ANKRD36BP2, SARDH, ANKS1B, CLSTN1, GRM2, PCDHA10, BUB1, TUBB7P, ST3GAL4, SCN2B, TMEM8B, INPPL1, AGO3, MTOR, PCDHB12, CEP97, C2CD5, PRKAA2, KRT3, APOBEC3C,
SLC25A3, OR3A2, PCDHB17P, SV2B, ILK, DPF1, KDM4D, PLEKHG6, POLR3E, COA7, KIF21B, LILRB3, EXOG, RANBP9, MBTPS2, CTPS2, SORBS1, RITA1, SAP30, KANK1, AMHR2, RBBP9, COX11, GPER1, USO1,
ZNF221, MADD, HDAC4, TIA1, ERP44, BTBD1, GAN, VPS4A, NAA38, GABARAPL3, AASS, HTN1, CT62, UBXN7, SCT, KCNQ4, MBL1P, DEFB126, SOAT1, DDX24, AP2A2, CCDC71, SLC22A4, HDAC1, FNDC11,
H4C1, POLR2D, ABHD8, PVR, HOXB3, E2F1, MYT1L, FEN1, INSL3, GNA11, IARS2, ABCD1, LINC00474, CAMK2B, POLR3K, CCDC134, ZNHIT6, KCNC2, LIMK1, PRODH2, POPDC2, DHX34, CUTC, CD9, H2AZ2,
ARHGAP10, STAMBP, MMP1, PTTG2, EPN3, RSRC2, USP49, SPINT3, RYR2, NME7, ASF1B, UNC119B, PCDHGB6, SCTR, KIF22, ZFP64, TMEM151B, KRT83, MICU1, CCL16, TP53TG5, TNN, HNRNPA3P1, MOB1A, CNMD
